Set: Relugolix_Hs 766T
Species: Homo sapiens
Database: Harmonizome dataset Tahoe Therapeutics Tahoe 100M Perturbation Atlas
Description: Relugolix perturbation in Hs 766T cell line (Tahoe Therapeutics)
Set type: drug perturbation
Association: gene-drug perturbation associations by differential expression of gene following drug perturbation
Measurement: gene expression by RNA-seq

Increased expression (100):
- MTSS1 (MTSS I-BAR domain containing 1)
- ST3GAL6 (ST3 beta-galactoside alpha-2,3-sialyltransferase 6)
- MYOF (myoferlin)
- RAI14 (retinoic acid induced 14)
- AOPEP (aminopeptidase O (putative))
- BCAR3 (BCAR3 adaptor protein, NSP family member)
- MEF2A (myocyte enhancer factor 2A)
- TRIO (trio Rho guanine nucleotide exchange factor)
- FNDC3B (fibronectin type III domain containing 3B)
- SLC5A3 (solute carrier family 5 member 3)
- LMO7 (LIM domain 7)
- PTK2 (protein tyrosine kinase 2)
- SMAD3 (SMAD family member 3)
- KCNK1 (potassium two pore domain channel subfamily K member 1)
- ITCH (itchy E3 ubiquitin protein ligase)
- OSMR (oncostatin M receptor)
- PALM2AKAP2 (PALM2 and AKAP2 fusion)
- PLEC (plectin)
- DDX60L (DExD/H-box 60 like)
- NAV2 (neuron navigator 2)
- SLK (STE20 like kinase)
- AHNAK (AHNAK nucleoprotein)
- NRIP1 (nuclear receptor interacting protein 1)
- ARFGEF2 (ARF guanine nucleotide exchange factor 2)
- B2M (beta-2-microglobulin)
- CDH11 (cadherin 11)
- ITGA2 (integrin subunit alpha 2)
- FOXO1 (forkhead box O1)
- HLA-E (major histocompatibility complex, class I, E)
- RICTOR (RPTOR independent companion of MTOR complex 2)
- SCD (stearoyl-CoA desaturase)
- PCCA (propionyl-CoA carboxylase subunit alpha)
- BMAL2 (basic helix-loop-helix ARNT like 2)
- LIFR (LIF receptor subunit alpha)
- DOCK5 (dedicator of cytokinesis 5)
- CD47 (CD47 molecule)
- NAMPT (nicotinamide phosphoribosyltransferase)
- TSC22D1 (TSC22 domain family member 1)
- ARHGAP21 (Rho GTPase activating protein 21)
- BLCAP (BLCAP apoptosis inducing factor)
- SPIRE1 (spire type actin nucleation factor 1)
- CDK6 (cyclin dependent kinase 6)
- CUL4B (cullin 4B)
- SQLE (squalene epoxidase)
- OSBPL6 (oxysterol binding protein like 6)
- EEF1A1 (eukaryotic translation elongation factor 1 alpha 1)
- MAP4K4 (mitogen-activated protein kinase kinase kinase kinase 4)
- HNRNPU (heterogeneous nuclear ribonucleoprotein U)
- PALLD (palladin, cytoskeletal associated protein)
- EIF3A (eukaryotic translation initiation factor 3 subunit A)
- SOD2 (superoxide dismutase 2)
- DGKH (diacylglycerol kinase eta)
- ANTXR2 (ANTXR cell adhesion molecule 2)
- LONP2 (lon peptidase 2, peroxisomal)
- BCL2L1 (BCL2 like 1)
- EHBP1L1 (EH domain binding protein 1 like 1)
- MINDY2 (MINDY lysine 48 deubiquitinase 2)
- NIBAN2 (niban apoptosis regulator 2)
- RNF217 (ring finger protein 217)
- ARB2A (ARB2 cotranscriptional regulator A)
- TGM2 (transglutaminase 2)
- KMT2E (lysine methyltransferase 2E (inactive))
- PTPN13 (protein tyrosine phosphatase non-receptor type 13)
- GPRC5B (G protein-coupled receptor class C group 5 member B)
- EFNA5 (ephrin A5)
- ABCA1 (ATP binding cassette subfamily A member 1)
- DHRS3 (dehydrogenase/reductase 3)
- ZCCHC7 (zinc finger CCHC-type containing 7)
- EPB41L1 (erythrocyte membrane protein band 4.1 like 1)
- AFAP1 (actin filament associated protein 1)
- CASK (calcium/calmodulin dependent serine protein kinase)
- CSDE1 (cold shock domain containing E1)
- SLC6A6 (solute carrier family 6 member 6)
- HOOK2 (hook microtubule tethering protein 2)
- PPP4R1 (protein phosphatase 4 regulatory subunit 1)
- RPS6KA3 (ribosomal protein S6 kinase A3)
- NHS (NHS actin remodeling regulator)
- APP (amyloid beta precursor protein)
- ITFG1 (integrin alpha FG-GAP repeat containing 1)
- FN1 (fibronectin 1)
- ARHGEF12 (Rho guanine nucleotide exchange factor 12)
- PPARG (peroxisome proliferator activated receptor gamma)
- TTC17 (tetratricopeptide repeat domain 17)
- CDKN2A (cyclin dependent kinase inhibitor 2A)
- UVRAG (UV radiation resistance associated)
- BHLHE40 (basic helix-loop-helix family member e40)
- TNKS (tankyrase)
- ASH1L (ASH1 like histone lysine methyltransferase)
- GRK5 (G protein-coupled receptor kinase 5)
- C4BPB (complement component 4 binding protein beta)
- LPP (LIM domain containing preferred translocation partner in lipoma)
- SAMHD1 (SAM and HD domain containing deoxynucleoside triphosphate triphosphohydrolase 1)
- KIAA1217 (KIAA1217)
- PPFIBP1 (PPFIB scaffold protein 1)
- THRAP3 (thyroid hormone receptor associated protein 3)
- SLF2 (SMC5/6 complex localization factor 2)
- TNRC6A (trinucleotide repeat containing adaptor 6A)
- DOCK4 (dedicator of cytokinesis 4)
- BTBD9 (BTB domain containing 9)
- XPO1 (exportin 1)

Decreased expression (100):
GAPDH, TMSB10, TPT1, NDRG1, POTEF, IL1RAPL1, CAV1, NUCKS1, S100A10, LRRFIP1, LDHA, IFITM3, PTMA, HSP90AA1, RPS21, PFN1, HSPG2, RPL11, FTL, RASAL2, IFITM1, INTS6, HIVEP3, S100A11, MT2A,
GNAS, MARCKS, YWHAB, DUSP6, VCL, IFI27, TAGLN2, NFAT5, HERC4, PLAT, RPL9, IFI6, GBE1, VDAC1, MT1X, MYADM, ARPC5, MORF4L2, ID1, ZSWIM6, CLU, PSMA7, CALM1, FBXO11, SH3BGRL3,
RPLP2, RPLP1, CNRIP1, LY6E, S100A2, ACER3, ITGA6, IFI16, ANXA1, CBX3, UQCRB, TOP1, PLS3, SERTAD2, RPL7A, ISG15, ABL2, PDLIM5, CAP1, APLP2, IER3, ALDH3A1, ACTG1, CYB5R3, LMNA,
EZR, RAB7A, RND3, S100A6, COPA, SEMA4A, FRMD4A, MYO10, ERGIC1, CST3, ATP2B1, HNRNPH1, COXFA4, PDGFB, ATP1B3, TPI1, S100A9, RPLP0, PRDX1, LRRC8A, HMGB1, PPDPF, RPS19, PABPN1, TPX2
